# LJP006 A375 24H-PHA-793887-10

Organism: Homo sapiens
Source: Enrichr library LINCS L1000 Chem Pert
Set type: genes differentially expressed after treatment with a drug or compound
Resource: https://clue.io/

Up-regulated or higher (117):
- ACKR3 (atypical chemokine receptor 3)
- ADIRF (adipogenesis regulatory factor)
- ANGPTL2 (angiopoietin like 2)
- AOX1 (aldehyde oxidase 1)
- APOC2 (apolipoprotein C2)
- AREG (amphiregulin)
- ASS1 (argininosuccinate synthase 1)
- ATF3 (activating transcription factor 3)
- BEX4 (brain expressed X-linked 4)
- BLNK (B cell linker)
- BTG2 (BTG anti-proliferation factor 2)
- CA11 (carbonic anhydrase 11 (inactive))
- CCDC86 (coiled-coil domain containing 86)
- CCL8 (C-C motif chemokine ligand 8)
- CCN1 (cellular communication network factor 1)
- CDK5R1 (cyclin dependent kinase 5 regulatory subunit 1)
- CFB (complement factor B)
- CFD (complement factor D)
- CGA (glycoprotein hormones, alpha polypeptide)
- CHI3L1 (chitinase 3 like 1)
- CIB2 (calcium and integrin binding family member 2)
- CLGN (calmegin)
- COLEC12 (collectin subfamily member 12)
- CPE (carboxypeptidase E)
- CTSZ (cathepsin Z)
- CTTN (cortactin)
- CXCL10 (C-X-C motif chemokine ligand 10)
- CXCL13 (C-X-C motif chemokine ligand 13)
- CXCR4 (C-X-C motif chemokine receptor 4)
- CYLD (CYLD lysine 63 deubiquitinase)
- DENND1A (DENN domain containing 1A)
- DLD (dihydrolipoamide dehydrogenase)
- DSE (dermatan sulfate epimerase)
- DYRK3 (dual specificity tyrosine phosphorylation regulated kinase 3)
- EGR1 (early growth response 1)
- FCER1G (Fc epsilon receptor Ig)
- FCGR1BP (Fc gamma receptor Ib, pseudogene)
- FDXR (ferredoxin reductase)
- FECH (ferrochelatase)
- FOLR1 (folate receptor alpha)
- FOS (Fos proto-oncogene, AP-1 transcription factor subunit)
- FOSB (FosB proto-oncogene, AP-1 transcription factor subunit)
- FRS2 (fibroblast growth factor receptor substrate 2)
- GADD45A (growth arrest and DNA damage inducible alpha)
- GADD45B (growth arrest and DNA damage inducible beta)
- GAL (galanin and GMAP prepropeptide)
- GDF15 (growth differentiation factor 15)
- GLUL (glutamate-ammonia ligase)
- GMPR (guanosine monophosphate reductase)
- GPC1 (glypican 1)
- GPR183 (G protein-coupled receptor 183)
- GPRASP1 (G protein-coupled receptor associated sorting protein 1)
- GPX3 (glutathione peroxidase 3)
- GSTM3 (glutathione S-transferase mu 3)
- GUK1 (guanylate kinase 1)
- GUSBP3 (GUSB pseudogene 3)
- H1-2 (H1.2 linker histone, cluster member)
- H2BC5 (H2B clustered histone 5)
- HLA-DQA1 (major histocompatibility complex, class II, DQ alpha 1)
- HLA-DQB1 (major histocompatibility complex, class II, DQ beta 1)
- HMOX1 (heme oxygenase 1)
- HSPA6 (heat shock protein family A (Hsp70) member 6)
- IFI27 (interferon alpha inducible protein 27)
- IFITM1 (interferon induced transmembrane protein 1)
- IRF8 (interferon regulatory factor 8)
- LOC283683 (uncharacterized LOC283683)
- LY86 (lymphocyte antigen 86)
- LYN (LYN proto-oncogene, Src family tyrosine kinase)
- MDM2 (MDM2 proto-oncogene)
- MINDY1 (MINDY lysine 48 deubiquitinase 1)
- MME (membrane metalloendopeptidase)
- MT1E (metallothionein 1E)
- MT1F (metallothionein 1F)
- MT1X (metallothionein 1X)
- NMU (neuromedin U)
- NR4A2 (nuclear receptor subfamily 4 group A member 2)
- NUPR1 (nuclear protein 1, transcriptional regulator)
- PALLD (palladin, cytoskeletal associated protein)
- PDE2A (phosphodiesterase 2A)
- PER2 (period circadian regulator 2)
- PLAGL1 (PLAG1 like zinc finger 1)
- PMAIP1 (phorbol-12-myristate-13-acetate-induced protein 1)
- PRKAR2B (protein kinase cAMP-dependent type II regulatory subunit beta)
- PSTPIP2 (proline-serine-threonine phosphatase interacting protein 2)
- PTGS1 (prostaglandin-endoperoxide synthase 1)
- RAB11FIP1 (RAB11 family interacting protein 1)
- RAC2 (Rac family small GTPase 2)
- RARRES2 (retinoic acid receptor responder 2)
- RBP4 (retinol binding protein 4)
- REG1A (regenerating family member 1 alpha)
- RETREG1 (reticulophagy regulator 1)
- RIOK3 (RIO kinase 3)
- RND3 (Rho family GTPase 3)
- RNF43 (ring finger protein 43)
- RSL1D1 (ribosomal L1 domain containing 1)
- SAT1 (spermidine/spermine N1-acetyltransferase 1)
- SCNN1A (sodium channel epithelial 1 subunit alpha)
- SCPEP1 (serine carboxypeptidase 1)
- SERPINF1 (serpin family F member 1)
- SESN1 (sestrin 1)
- SOD2 (superoxide dismutase 2)
- STC1 (stanniocalcin 1)
- SUSD4 (sushi domain containing 4)
- TFPI2 (tissue factor pathway inhibitor 2)
- TICAM1 (TIR domain containing adaptor molecule 1)
- TIMM22 (translocase of inner mitochondrial membrane 22)
- TMT1A (thiol methyltransferase 1A)
- TPP1 (tripeptidyl peptidase 1)
- TRIM22 (tripartite motif containing 22)
- TUSC3 (tumor suppressor candidate 3)
- TWIST1 (twist family bHLH transcription factor 1)
- TYROBP (transmembrane immune signaling adaptor TYROBP)
- WIF1 (Wnt inhibitory factor 1)
- XIST (X inactive specific transcript)
- ZMAT3 (zinc finger matrin-type 3)
- ZNF264 (zinc finger protein 264)
- ZNF91 (zinc finger protein 91)

Down-regulated or lower (153):
ACP6 ADAM10 ADGRG2 ADGRG6 APOBEC3B AQP3 ARHGEF12 ASPM ATP1B1 AURKA AURKB BRCA1 BUB1 CASP7 CCNA2 CCNB2 CCNF CDC20 CDC25A CDC25B CDC6 CDCA3 CDK1 CEACAM5 CEACAM6
CEMIP CENPA CENPE CENPF CENPU CEP55 CIT CLTA COL3A1 CPA3 DAPK1 DDIT4 DICER1 DLGAP5 E2F8 EPHA3 ERBB3 ESPL1 ETV1 EZH2 FEN1 FZD7 GLRX GNE GTPBP8
H1-0 H2AX HJURP HMGA2 HMGB1 HMGB2 HMMR HOPX HOXB7 HPGD HSPA8 IFI16 IGF1R IGF2BP3 IGFBP4 JADE2 JCHAIN KIF11 KIF14 KIF15 KIF18B KIF20A KIF23 KIF4A KLHL9
KLK11 LDLR LIMCH1 LTF LUM MCM10 MCM4 MEGF9 MELK MET MKI67 NCAPG NCAPH NDC80 NEIL3 NEK2 NEK7 NES NETO2 NFIB NTRK2 NUSAP1 PARP2 PCNA PDS5A
PKM PLK1 PMP22 POLE2 PPP3CA PRSS23 PSMG1 RACGAP1 RASA1 RRM1 RRM2 SCRG1 SLC1A1 SLC26A2 SLC4A4 SMC2 SMC4 SORBS2 SORL1 SOX11 SPARC SPC25 SPDL1 SPINK1 SPTAN1
TACC3 TAF5 TCF7L2 TCN1 TIAM1 TLR4 TM4SF1 TMEM97 TMPO TNIK TNS3 TOP2A TPX2 TSPAN8 TTK TUBB3 TUBB4B UBE2C UBR7 USP1 VCAN VRK1 WDR6 WIPF1 YKT6
ZIC1 ZMIZ1 ZWILCH
